Gene list: Econazole-334 mg/kg in Corn Oil-Rat-Liver-1d
Species: Rattus norvegicus
Database: Enrichr library DrugMatrix
Set type: genes differentially expressed in rat or human cells and tissues after a compound
Resource: https://ntp.niehs.nih.gov/drugmatrix/

Up-regulated or higher (301):
Eef2k, Cpq, Cert1, Mcee, Glyatl2, Pcbp1, Epcam, Calm2, Tbca, Rpl10a, Ebpl, Ppie, Psme2, Grhpr, Jade1, Slc7a12, Serpina3n, Eif2s2, Dsp, Ces1c, Mbl1, Gamt, Capn15, Atp6ap2, Dnaja2,
Slc19a2, Rps10, Erlin1, Arhgef12, Slc22a1, Ube2b, Arg1, Dpys, Ptgr1, Cdv3l1, Slc25a33, Itih3, Nipsnap3a, Txn1, St3gal6, Rbm10, CES5, Ugdh, Akr1c3, Emc3, Bex3, Wdr12, Bcap31, Papolb, Selenbp1,
Ufsp2, Rps20, Ndufb11, Grpel1, Psmb7, Hnrnpk, Otc, Gjb1, Mgst1, Nob1, Churc1, Cpt1a, Ethe1, Abcc2, Cpne3, Bri3, Psme1, Pgam1, Commd5, Rbbp7, Stbd1, Rnf130, Atp5f1a, Ung, Hmga2,
Aox1, Vom2r40, Ugt2b15, Babam2, Adh1c, Rsl1d1, Cyp1a2, Perp, Mgmt, Uxt, Nsa2, Snx5, Bola1, Serpind1, Cox14, Atp5pb, Spcs3, Jagn1, Atp1b1, Shmt2, Tacr1, Hadh, Mrps33, Tmem126a, Ndufa5,
Cidea, Vmp1, Nfe2l2, Psma6, Gc, Furin, Slc3a2, Apoa2, Gclm, Cib1, Apoa1, Cisd1, Apoe, Vkorc1, Shfl, Sec23b, Hdip1, Abcb11, Camk1, Akr1d1, Pccb, Fh, Cops4, Trappc13, Lman1,
Timm13, Scp2, Ninj1, Npm1, Nr1d2, Herpud1, Nedd4, Gstm1, Nupr1, Inmt, Snrpel1, Pfdn1, Akr7a3, Tmub1, Itih4, RGD1564906, RGD1565157, HSD3B, Akr1a1, Nit2, Serpina10, Use1, Chmp5, Gstt3, Enpp2,
Tuba1b, Ttc1, Bud31, Cdo1, Pgap6, Acox2, Rps19, Mrpl43, Snrnp27, Gchfr, Smim14, Cyb5a, Fth1, Sc5d, Rnf181, Dnajb9, Fndc3b, Hao2, Ywhag, Hsd17b2, Apoa5, Rps15, Smad5, Gspt1, Pold4,
Sert1, Adi1, Ddc, Rnasek, Rab11a, Lsr, Pbld1, Sdhb, Havcr1, Cyp2c6, Macrod1, Eif2s1, Rdh11, Atp5mc3, Mtarc2, Trim27, Sec11a, Slc37a4, Xirp1, Orm1, Mat2b, Fabp7, Adora1, Rps11, Mrpl41,
Hexa, Pgrmc1, Gne, Ptprj, Urah, Psmc1, Tcp1, Ctsl, Ap2m1, Prdx1, Selenof, Psmd9, Trappc6a, Psma4, Cxhxorf38, Cyp2c11, Cfi, Prkd3, Psma5, Vdac3, Mrps35, Copb2, Tln2, Rps8, Mrpl17,
Fmo5, Mif, Nme2, Ccdc126, Rraga, Urod, Zfand6, Hacl1, RGD1561181, Rpl23, Fahd2a, Haao, Araf, Cldn3, Vrk3, Atp5mc1, Dab2ip, Acsl4, Hprt1, Cyp2a2, Pgcka1, Ccs, Dcxr, Guk1, Cyp3a23-3a1,
C1qbp, Ugp2, Chst10, Clu, Psmb3, Hrg, Apcs, Pigr, Atp6v1f, Crem, Fcf1, Mst1, Anp32a, RGD1565889, Timm8a1, Hspe1, Cstb, Ywhah, Sod1, Mpnd, Rheb, Dram2, Sds, Cd63, Fahd1,
Gbe1, Jtb, Lrpprc, Fmc1, Cks1b, Rbp1, Uox, Proc, Asic3, Phpt1, Cd14, Glod5, Tmem176a, Bkgd, Pon1, Atp5po, Vdac2, Ephx1, Stat3, Sod2, Atp5f1c, Tmt1a, Acyp1, Nme3, Plekhb1,
Gdi2

Down-regulated or lower (299):
Aadat, Abcc6, Abhd2, Abi1, Acaa2, Acadl, Acadm, Acadvl, Acly, Acox1, Acp2, Acsl1, Acsl3, Acss2, Acta2, Adamts1, Adamtsl4, Adipor2, Agpat2, Ahcy, Akr1c14, Alb, Aldh3a2, Amfr, Ammecr1l,
Ang, Ankrd13c, Apoc1, Arap1, Arhgef19, As3mt, Tat, Avpr1a, Baat, Bach1, Bmal1, Bsg, C10h5orf15, C17h6orf62-ps1, C18h18orf32, C1qa, C1qb, C1qc, C1s, C2, C3, C4bpa, C4bpb, C5l1, C9,
Ca3, Canx, Carhsp1, Cavin3, Cbs, Ccl6, Ccnl1, Cd302, Cd36, Cd74, Cdc50a, Cib2, Clk4, Clpx, Cmbl, Coa5, Comt, Cope, Copz1, Cp, Cpb2, Cpn1, Crat, Csad, Csrp1,
Cth, Ctla2a, Ctsh, Ctss, Cxcl12, Cyp2c22, Cyp2e1, Cyp3a18, Cyp51, Cyp7a1, Dctn5, Depp1, Dgat2, Dio1, Dpyd, Dynlt3, Ebp, Echdc2, Eci3, Eef1b2, Eef2, Ehhadh, Eif4g2, Enpep, Ephx2,
Erp29, Etfb, Fabp1, Fads1, Fads2, Fam120a, Fasn, Fbxo9, Fcna, Fermt2, Fetub, Fgb, G6pc1, Gck, Gckr, Glul, Gnmt, Gsta2, Gsta3, Hacd2, Hhex, Hmgcr, Hmgcs1, Hp, Hpn,
Hsd17b10, Hsd17b6, Hspa5, Hspa8, Iah1, Ibsp, Idi1, Ier2, Igfbp3, Inhbe, Insig2, Irf2bpl, Isca2, Itm2c, Katnbl1, Kcna2, Kdelr2, Khk, Kynu, Lage3, Lamp2, Lamtor1, Larp4b, Lcat, Ldha,
Ldhal1, Lhpp, Lipc, LOC100910973, LOC120101643, LOC120102456, LOC302085, LOC685548, Lrp1, Lypla1, Mag, Mal2, Maob, Map2k5, Mat1a, Mavs, Mfsd2a, Mgat4b, Mlycd, Mpc1, Mrpl18, Mrps5, Msmo1, Msrb1, Mtarc1,
Mtor, Mvd, Myh9, Nlgn2, Notch2, Nr1h3, Nrep, Nsdhl, Nt5e, Nubp1, Nudt4, Os9, Osgin1, P4hb, Pabir1, Pah, Papss2, Pck1, Pdia3, Pdia4, Pdia5, Pecr, Pemt, Pgk1, Pgrmc2,
Phb2, Phlda3, Pitpnb, Pkdcc, Pklr, Plbd1, Pld2, Plk2, Pmvk, Pnrc1, Ppp1r3c, Prelid1, Prodh1, Prodh2, Prph, Psmb10, Psmb4, Psmb9, Psmd2, Psmg1, Pts, Pttg1ip, Pxmp4, Rarres2, Rbis,
Rdh16, Rdh5, Retsat, RGD1309362, Rnase4, Rnf8, Rnls, Rpl10, Rpl29, Rpl32, Rpl39, Rpl6, Rps17, Rps3a, Rps6, Rpsa, Rrp7a, RT1-Da, RT1-DMb, Sar1b, Scarb1, Sdf2l1, Secisbp2l, Selenop, Septin9,
Serpina11, Serpina3c, Serpina3m, Serping1, Sfr1, Sigmar1, Slc10a1, Slc22a18, Slc22a7, Slc25a25, Slc40a1, Slc6a13, Slco2b1, Slpi, Smpd1, Snrnp25, Snw1, Son, Spp2, Srd5a1, Stac3, Stard10, Sult1a1, Sult1e1, Sult2a1,
Swi5, Tent2, Tfrc, Tm4sf4, Tmed10, Tmed7, Tmem150a, Tmem97, Tollip, Tomm22, Tprg1l, Tsku, Tspan31, Tyrobp, Ubqln1, UGT1A6, Uqcrc2, Uqcrh, Vps51, Vtn, Xylb, Ybx1, Zfp36l1, Znrf1
